Organism: Homo sapiens
Source: ChEA3 benchmark signatures
Content: genes that go up after a single transcription factor is knocked out, knocked down or overexpressed (GEO study)

Genes (400):
ABCC3, ACE2, ACKR3, ACOX3, ACTA1, ACTC1, ADAM19, ADAMTS1, ADAMTS9, ADGRG2, AFAP1L2, AHNAK, AKTIP, ALCAM, ALPK2, AMOT, ANGPT2, ANKRD1, ANKRD6, ANLN, ANXA1, ANXA2, ANXA2P1, ANXA3, APLNR,
APOBEC3G, ARHGDIB, ASS1, ATF5, AXL, BAG3, BARX1, BCAR3, BGN, BHLHE40, BIN1, BMF, BMP1, BMP2, BMP4, BMPR2, CACNB3, CADM1, CALB2, CALCR, CALD1, CAV1, CAV2, CAVIN1, CCDC102A,
CCDC81, CCDC92, CCKBR, CCL2, CCN1, CCN2, CCND1, CCND3, CD248, CDC42EP1, CDC42EP4, CDH11, CDH13, CDH2, CDH6, CDK6, CDKN1C, CDKN2B, CDX1, CER1, CFLAR, CGN, CITED2, CLDN11, CLIC6,
CMPK1, CMTM7, CNN1, COBLL1, COL13A1, COL1A1, COL1A2, COL4A1, COL4A2, COL5A1, COL9A2, COLEC12, CPE, CRABP2, CRACDL, CRIP1, CRIP2, CSRNP1, CST1, CTHRC1, CTSB, CUEDC1, CXCR4, CYGB, CYP1B1,
CYP24A1, CYP26A1, DAB2, DACT2, DACT3, DDIT4, DENND2A, DERA, DKK1, DKK4, DLK1, DLX5, DNAJC15, DPY19L1, DUSP1, EDN1, EFHD1, EFNA1, EFNB2, EHD1, ELF4, EMP1, EMX1, ENC1, ENPEP,
ENTREP1, EOMES, EPHA2, EPHA4, EPSTI1, ERP27, ESAM, EXT1, F3, FAM167A, FAM171A1, FAM43A, FAM89A, FBN2, FGF17, FGF8, FIGNL2, FLNB, FLNC, FLRT2, FLRT3, FNDC5, FOXC1, FOXC2, FOXQ1,
FREM1, FURIN, FXYD6, FZD2, FZD8, GAD1, GADD45B, GARIN1B, GATA3, GATA4, GDPD5, GLIPR1, GLIPR2, GMPR, GPR37, GREM1, GSC, GYPB, HACD1, HAND1, HAPLN1, HBEGF, HEG1, HES2, HES4,
HSPA2, HSPB8, ID2, ID3, IER3, IER5L, IGDCC4, IGFBP3, IGFBP5, IGFBP7, IL11, IL32, IL6, INHBE, IRX3, ISL1, ITGA2, ITGA5, ITGAV, JUNB, KCNF1, KCNG1, KCNK1, KCNK12, KLF6,
KRT17, KRT19, KRT7, KRT8, KRT80, LAMB1, LAYN, LGALS1, LGI1, LHX1, LIPG, LMNA, LOXL4, LRATD2, LRIG3, LTB, LYL1, LZTS1, MAGEB3, MAMDC2, MAP1B, MARCHF4, MARCKS, MATN3, MERTK,
MFAP4, MFAP5, MIXL1, MMP7, MMP9, MN1, MSX1, MXRA8, MYH9, MYL4, MYL7, MYOF, NABP1, NBL1, NEDD9, NES, NFE2, NFKBIA, NKAIN4, NKD1, NKX3-2, NOX4, NPPB, NR0B1, NTF3,
NUAK1, NUAK2, OLFML2A, OTX2, OXTR, P3H2, PALLD, PAM, PAPPA, PCDH10, PCDH7, PDGFB, PDGFC, PDGFRB, PDLIM3, PIEZO1, PIP5K1C, PKDCC, PKP2, PLAC8, PLAC9, PLAU, PLAUR, PLXNA2, PNMA2,
PPME1, PPP1R13L, PPP3CC, PREX1, PRICKLE2, PRKCH, PRKD1, PROSER2, PRR5L, PRRX2, PRSS23, PSTPIP2, PTGER4, PTH1R, PTPRD, PTPRM, RAB32, RAI1, RASL12, RBM20, RBM24, RBP1, RFTN1, RGCC, RGL1,
RGS16, RHOB, RHOBTB3, RILPL1, RIPOR1, ROR2, RRAS, S100A3, S100A4, S100A6, S1PR3, SAMD3, SAT1, SDC4, SEMA5A, SERPINE1, SERPINE2, SERTAD4, SETBP1, SEZ6, SFN, SFRP1, SH3BP4, SH3PXD2A, SHB,
SLC16A3, SLC1A1, SLC2A12, SLC2A14, SLC7A14, SLCO2A1, SLIT2, SMAD3, SMAD6, SNAR-A1, SOWAHC, SOX17, SOX18, SOX9, SPOCK2, SPON1, SPP1, SPRY2, SST, STC1, STMN2, SULF2, SULT1C4, SUN2, SVEP1,
SYT4, TACC1, TACSTD2, TAGLN, TAGLN2, TBC1D2, TCEAL9, TCERG1L, TEK, TFPI, TFPI2, TGFB2, TGFBR3, THBS1, TIMP3, TIPARP, TIPE1, TM4SF1, TMEM123, TMEM40, TMOD1, TMTC1, TNC, TNFRSF11B, TNFRSF21,
TNNC1, TNNT1, TPM1, TRIM47, TSKU, TWIST1, TXNIP, UBE2J1, UGCG, USP3, VAMP5, VAMP8, VASN, VGF, WARS1, WLS, WNK4, WNT2B, YPEL2, ZCCHC24, ZHX2, ZNF185, ZNF467, ZNF518B, ZNF702P

Experiment: POU5F1 KD HUMAN GSE21135 CREEDSID GENE 1328 UP
